MCM2
Homo sapiens, CM4AI KOLF21J CRISPRi Gene Perturbation Atlas, Harmonizome

Up-regulated genes (426):
ACVR1C, ADAM32, ADAMTS9, ADAT2, ADCY2, ADTRP, AGAP9, AGER, ALG1L2, ALPK1, AMIGO2, ANKRD37, AQP5, ARFGAP2, ARHGEF1, ARHGEF9, ARID5B, ARRB1, ARSD, ASXL3, ATF7, ATP1A2, ATP1A4, ATP2A1, AURKAIP1,
B4GALT3, BBS2, BMP7, BMX, BTBD17, C1orf167, C20orf203, C2orf42, C2orf92, C5orf63, C6orf141, C9orf153, CACNA1G, CALCB, CAPN11, CAPN5, CARD6, CASP8, CBX8, CCDC121, CCDC15, CCDC69, CCDC73, CCL27, CD226,
CD79B, CDH9, CDHR2, CDK15, CDK8, CDKL2, CDX4, CES3, CFAP161, CFAP44, CFAP97D2, CHD9NB, CHRNA9, CHST2, CLDN1, CLDN15, CLEC1A, CMC4, CNPY3, COQ10A, CPHXL2, CPT1B, CRYBB3, CSAG3, CSTL1,
CTRL, CTSO, CYP4V2, DAAM2, DCX, DIP2C, DNAI1, DNAJA4, DOK1, DPH1, DRC12, DUS2, DVL3, DYNC1LI1, DYNLT2, DYNLT5, EEF1G, EEPD1, EFCAB8, EFHC2, EFHD1, EFNB1, ELAVL3, ELF3, ELF4,
ELN, ENPP4, ENTPD1, EOLA2, EPC1, EPHA4, EPHB3, ERAP1, ERG28, F12, FAM131B, FAM151B, FAM229A, FAM3B, FBXO32, FBXO43, FCER1G, FCHSD1, FGF11, FGF4, FGFRL1, FRRS1L, FSIP2, GABPB2, GABRD,
GADD45GIP1, GAL3ST2, GDPD5, GFI1B, GGT1, GHRL, GJC3, GLB1L2, GMPR, GNL3, GNMT, GOLGA6L4, GOLGA6L7, GP1BA, GP6, GPN3, GPR82, GREB1L, GREM2, GRHL1, GRM1, GSG1L, H3C11, H4C6, HAUS7,
HCN3, HES3, HEY2, HID1, HLA-G, HS3ST3B1, HSD17B1, HSD17B7, HSD17B8, HTRA3, IFIT5, IGFBP3, IGFL4, IKZF1, IKZF3, IL17RB, IL20RA, IL9R, INA, INPP5J, INPP5K, IQANK1, IRX3, ITCH, ITPKB,
KCNK17, KEL, KHDRBS2, KIAA0513, KIF24, KLF16, KLRD1, KPTN, KYNU, LDHA, LEMD1, LGR5, LGSN, LHFPL3, LHX6, LMO2, LRRC34, LRRC4B, LRRC51, LTBP1, LXN, MAGEH1, MAGIX, MALRD1, MAN2B2,
MAPK1IP1L, MAPK8IP3, MARVELD3, MAT1A, METTL15, METTL3, MEX3B, MICAL2, MINAR1, MINDY4, MMP3, MOCS3, MROH8, MRTFA, MSMP, MX1, MX2, MXD4, MXRA8, NABP1, NAGS, NCDN, NECAP1, NEFM, NEMP2,
NEURL4, NFATC1, NFKBIL1, NGFR, NHERF2, NKD1, NKD2, NME8, NME9, NOG, NOTCH4, NOX1, NPB, NPHS1, NPIPB6, NTSR1, NUDT17, OCA2, OTOF, PADI3, PAK1, PARD6B, PARP12, PARP9, PCLAF,
PCSK1, PCYT1A, PCYT2, PDIK1L, PDK2, PEX39, PILRA, PITPNM3, PLCG2, PLEKHD1, PLEKHF1, PLPP2, PNLDC1, PNMT, POLR2J2, PORCN, PPHLN1, PPIC, PPP1R12B, PPP1R15A, PPP1R17, PPP2R2C, PPP2R5B, PPP6R3, PRIMA1,
PROCR, PRSS36, PSPH, PSTPIP1, PTGER2, PTGES, PTPRE, PTPRR, PUS10, PXDNL, RAB11FIP3, RAMP3, RAP2C, RASGRP4, RBM7, RBPJL, RCN3, RHPN1, RIMKLA, RPH3AL, RPL3L, RPP25L, RPRM, RSPH10B, RTTN,
S100B, S1PR3, SAMD13, SAMD14, SBSPON, SCARB2, SCN1B, SEC22A, SELENBP1, SELENOT, SEMA4G, SEPTIN11, SESN3, SETX, SEZ6L, SFXN3, SH3BGR, SH3RF2, SIDT2, SLC22A25, SLC25A23, SLC2A7, SLC30A1, SLC30A5, SLC30A6,
SLC35E4, SLC43A2, SLC5A3, SLC66A1, SLC9A9, SMCO4, SMIM29, SMIM31, SMIM36, SMYD5, SNCG, SNRNP40, SNX15, SOD3, SPDYE16, SPEF2, SPR, SRSF5, STAC3, STK36, STYK1, SULT1C4, SYNM, SYT9, TARBP2,
TAS2R20, TDP2, TEK, TFPT, TGFBR3L, TIPARP, TK2, TLE6, TMED7, TMEM121B, TMEM144, TMEM192, TMEM198, TMEM255B, TMEM266, TMEM35A, TMEM52, TMUB2, TNC, TNFSF13B, TNK1, TNNI3, TNS4, TOX2, TRAPPC13,
TRAPPC14, TRIM45, TRPV4, TSGA10IP, TSKU, TTC36, TXLNG, TXNDC16, UBXN6, UCMA, UNC5A, UNC5C, UNC93B1, USP6, VDR, VENTX, VSIG1, WDFY1, WDR13, WDR43, WDR49, YOD1, YPEL4, ZC3H11A, ZC3H14,
ZCCHC7, ZCWPW1, ZDHHC11B, ZFP69B, ZFYVE1, ZIC3, ZNF136, ZNF200, ZNF224, ZNF230, ZNF285, ZNF350, ZNF391, ZNF404, ZNF416, ZNF460, ZNF529, ZNF615, ZNF646, ZNF730, ZNF746, ZNF761, ZNF792, ZNF835, ZNF862,
ZSCAN26
